# Human retinalmacula 18 years vs 74 years GSE32614 aging:150

Organism: Homo sapiens
Source: Enrichr library Aging Perturbations from GEO
Set type: genes differentially expressed between older and younger samples
Resource: http://www.ncbi.nlm.nih.gov/geo/

Up-regulated or higher (264):
ABCA7, ADD3, AGL, AIPL1, AMIGO2, ANKRD33, ANO2, APEX1, ARL13B, ARL6IP1, ASNSD1, ATF4, ATP1A2, ATP5F1C, ATP5MG, AVPI1, BSG, BTG2, BZW2, C15orf61, CA2, CABP5, CACNA2D4, CCN1, CD47,
CDH2, CDHR1, CDR2, CHRDL1, CITED2, CKB, CLSTN1, CLU, CLUL1, CNGA1, COMMD8, CPE, CRX, CRYAB, CRYM, CSRP2, DAPL1, DDB1, DDIT4, DKK1, DKK3, DNAJB1, DSP, DUSP1, DYNLL1,
EEF1G, EGR1, ELOVL4, ELSPBP1, EPB41L2, EPS8, EXOC6, F3, FAIM, FAM138C, FAM161A, FAM174A, FOS, GEM, GET1, GLB1L2, GLMN, GLUL, GNAT1, GNB1, GNGT1, GOLGA8H, GPM6B, GPR137B, GPR160,
GPX3, GSKIP, GUCA1A, GUCA1B, GUK1, H2AC19, H3-3B, H3P6, HES1, HMGN1, HMGN2, HMGN3, HNRNPF, HSPA1A, HSPA1B, HSPA6, HTRA1, ID2, ID3, IER2, IMPG1, IMPG2, ITGAV, JUN, JUNB,
KCNB1, KCNV2, KRT10, LAPTM4B, LGALSL, LINC00844, LINC01003, LIX1, LOC100505584, LOC145837, LOC280665, LOC643072, LYRM1, MAB21L1, MAK, MBTPS1, MCUR1, MIR124-2HG, MIR1244-3, MIR9-2HG, MKNK2, MOK, MRLN, MRPL54, MT-ND2,
MT1E, MT1F, MT1H, MT1HL1, MT1X, MT2A, MTFR1, MYL6, NDUFB1, NEUROD1, NIF3L1, NME1, NPVF, NR2E3, NRL, NUDT19, OCIAD2, OVOS2P, PCBP4, PCMTD2, PCNA, PCP2, PDC, PDE6A, PDE6G,
PEA15, PFDN5, PLA2G4C, PLEKHB1, PNRC1, PODXL, PPEF2, PPP1R3C, PRCD, PRDX6, PRL, PROM1, PRPF8, PRSS35, PSRC1, PTGES3, PTMA, PTMAP5, R3HCC1, RASSF2, RAX2, RBP3, RCVRN, RDH12, REEP6,
RGS2, RHO, RLBP1, ROM1, RP1, RPL12, RPL13, RPL18AP3, RPL22, RPL23A, RPL24, RPL26, RPL28, RPL29, RPL3, RPL32, RPL35, RPL39, RPL4, RPL7A, RPL8, RPL9, RPLP0P6, RPLP1, RPS11,
RPS13, RPS15, RPS16, RPS17, RPS2, RPS20, RPS29, RPS3, RPS3A, RPS4X, RPS5, RPS6, RPS9, RRH, RS1, RTBDN, SAG, SELENOK, SERF1A, SGIP1, SLC17A7, SLC24A1, SLC25A5, SLC25A6, SLC38A2,
SLC39A12, SLC40A1, SLC6A6, SNHG32, SNRPG, SPARC, SPCS1, SRP9, SRSF3, SSX2IP, STX3, TADA2B, TDRD7, TF, TFPI2, TMA7, TMEM138, TMEM14B, TMEM237, TOB1, TP53BP2, TPT1, TULP1, UBC, UBL5,
UNC119, UQCR10, UQCRH, UQCRQ, VOPP1, WAPL, WLS, XIST, YBX1, YBX3, ZDHHC5, ZIC1, ZMYND19, ZNF91

Down-regulated or lower (336):
PPIA, RPSA, UCHL1, RUFY3, ARL8B, PFKP, SRP14, UGCG, TMEM163, NBPF14, NAPB, SNX10, VDAC1, ATP6V1G2, MAP7D2, ZBTB4, ATP6V1E1, SDHAP1, NBPF15, HK2, DOK5, SH3GL2, AARS1, GRAMD1B, KIFAP3,
CFL1, SCN4B, HDHD2, KIF5A, SOD1, MT-ND3, DNAJC6, CPLX1, ATP6V0E2, ANK2, TUBB2A, COX6C, POU4F1, PKM, ANK3, GUCY1B1, CARTPT, NEFH, SYT4, RPS24, ALDOA, TUBB3, HMGCR, LGALS1, RTN4,
HLA-A, COX7C, AP2M1, NRCAM, MARCKS, DDHD2, SUMO2, TUBA1C, HSPA8, ARR3, ISCU, GBE1, STMN3, MIR124-1HG, SYNGR3, SLC38A1, BCAT1, MYCBP2, HNRNPA1, CRMP1, MLLT11, SNPH, SYT1, VSNL1, HINT1,
STMN2, ELAVL2, KIF3A, PRDX5, EPDR1, EEF1A2, ZYG11B, RAB3A, FGF9, AHSA1, SC5D, NAP1L3, PKD1P1, INSIG1, CDKN1B, ANXA6, PRXL2A, MFSD6, GPRASP1, GUCA1C, ALDOC, KIF21A, MIF, DNAJA1, LRRC37A2,
LPCAT1, PCP4, SCN1B, ESRRG, HSP90AB1, TPI1, NDUFAB1, TUBA1B, NME7, COX8A, BNIP3, IARS1, DCAF6, ATP6V0D1, RTL8C, MAP1B, NACA4P, KIF3C, CLTC, HSPE1, UGP2, VAMP1, TCEAL3, NDUFA12, NPTN,
STARD4, KIF5C, GRM6, PNMA2, LUC7L3, MDH1, RPL36AL, MT-ND4, GARS1, INA, GRIA2, GNAT2, CEP170, YWHAB, EIF4A2, TCEAL4, DPYSL2, NCKAP1, HSPA12A, SV2A, WDR47, NSA2, LBH, SLN, TUBA4A,
GAPDH, PAX6, ANKMY2, EPB41L3, TUBB, NRN1, GPI, CALM1, THY1, NEAT1, PGK1, POU4F2, PDE6H, GNG3, B2M, NAP1L5, L1CAM, AHNAK2, CCNI, RAB6C, HIF1A, SRSF5, ACADM, TUBB4B, TAGLN3,
NDRG4, SV2C, RPL11, ACTR10, BEX1, SCG2, CRYAA, ATL1, LOC101928710, BNIP3L, ARLN, GHITM, TCEAL7, MICU2, MALAT1, RTN3, SCRN1, TCEAL2, NUAK1, PPT1, GNAS, MORF4L1, HSPH1, RTN1, ACOT7,
RABGGTB, DYNC1I2, SDCBP, LOC100507620, SPTAN1, GOT1, PRPH, TMSB10, PGAM1, TSPAN13, SNHG6, SLC6A1, APP, NEDD8, STXBP1, SYT13, NRIP3, PCMT1, LDHA, KIF1A, TUBA1A, REEP1, PSAP, LDHB, VDAC3,
NDUFS5, TMSB4X, PGAP4, TOMM7, NAP1L2, MT-CO2, EMB, REEP5, SLC17A6, HILPDA, PAM, SCN1A, ACTB, SAT1, KLC1, SLC12A5, KPNB1, PTGDS, MTCH1, DDAH1, ANKRD37, PHYHIPL, CHGB, ANXA2, SH3BGRL2,
DNER, BEX3, PRKAR1A, ATP1B1, GABARAP, SACM1L, NFE2L1, PCDH9, TSPYL4, VEGFA, RELN, MAP4, ATP6V1D, SKP1, HLA-B, SLC25A3, GABRA1, MSMO1, BSCL2, WDR82, IDI1, SNURF, SNAP25, SNAP91, PNMA1,
EMC2, SERPINA3, NARS1, NEFL, NRXN3, NSG1, HHATL, DHCR24, PREPL, PFKM, DDX17, FAIM2, DYNLT3, CCT8, HLA-C, CHN1, VPS35, RAB6B, NEFM, YWHAG, CAPNS1, TTC3, CYFIP2, PRUNE2, GPR158,
SPOCK2, ACSL3, OSBPL1A, RETREG1, MT-CO3, MAP1LC3B, SECISBP2L, COXFA4, PSD3, RPS4Y1, TBCA, SDHA, SCG5, HSP90AA1, PSMC1, ARMCX3, TMEM14A, BASP1, MAP1A, OPN1MW, FBXL16, GABBR1, RCAN2, PVALB, FDFT1,
USP11, SERINC1, PFKFB3, DYNC1I1, OAT, NBPF9, MXI1, COX7A2, SORL1, SUCLA2, SPARCL1

Study: GSE32614
